Organism: Mus musculus
Source: Enrichr library RNAseq Automatic GEO Signatures Mouse
Set type: genes differentially expressed between conditions of a GEO RNA-seq study

Up-regulated or higher (250):
Pebp1, Rab3il1, Smyd2, Thyn1, C1qbp, Snrpd3, Nop58, Cox10, Snu13, Gart, Fcgr2b, Gm10108, Timm17a, Litaf, Bysl, Txnl4a, Cycs, Marco, Scamp4, Eef1d, Ch25h, Ca4, Eif2s2, Siglece, Pus7,
Prmt7, Eif4a-ps4, Tnfrsf9, Timm8a1, Ssr2, Emp3, Sf3b4, Aars1, Nudc, Pitrm1, Ruvbl2, Orm1, Sardh, Tars1, Agpat2, U2af1, Kif1a, Rrp12, Nifk, Atp6v0c, Atad3a, Tmem123, Psmb5, Riox2, Cxcl3,
Serbp1, Tbl3, Tubb6, Rnd1, Apex1, Nufip1, Tnfaip3, Mcm5, Smpdl3b, Hnrnpa1, Map2k2, Dctd, Gng12, Naca, Ccrl2, Ndufab1, Ctsb, Eif3b, Whr1, Alg3, Gm10275, Mrpl35, Eif3d, Wdr77, Wars1,
Fbl, Farsb, Hmga1, Mcm2, Snrpa1, Pfn1, Edf1, Cinp, Bag3, Msr1, Tcp1, Dohh, Lcn2, Ddx39a, Ncbp2as2, Mrto4, Lman1, Gm15500, Tgfbi, Yars1, Gm9761, Hsp90ab1, Ergic1, Psmd3, Hspbp1,
Cstb, Ifi30, Alg8, Exosc2, Rbm8a, Hnrnpab, Clec12a, C3, Ctsz, Efhd2, Lrpprc, Pole4, Cct5, Id2, Mcm6, Wfdc21, Tlr13, Mthfd2, Rps2, Hsd17b12, Rpl36al, Ddx21, Rack1, Ddx56, Serpina3n,
Tapbp, Eif3l, Nop16, GM43796, Vars1, Fkbp4, Phb1, Ipo4, Mrpl52, Eif3c, Slc2a1, Il1b, Fgr, Pgam1, Rwdd1, Sfxn1, Bst2, Mcm3, Ak2, Adgre1, Hp, Cad, Ssx2ip, Ruvbl1, Abhd11,
Mars1, Fcer1g, Nomo1, Tpm4, Sod2, Ppa1, Wdr18, Srm, Wdr74, Ptpn1, Mrps18b, Ccl9, Oas1a, Tomm40, Hspe1, Cisd3, Adsl, Lap3, Cd14, Pde4b, Nutf2-ps1, C2, Sh3bgrl3, Oasl2, Srgn,
Cct3, Ranbp1, Mt1, Nutf2, Mybbp1a, Adi1, Gpatch4, Cdca7, Iars1, H2-T23, Eno1, 2510009E07Rik, Banf1, Sdcbp, Cers2, Csf1r, Nucleolin, Cxcl1, Bid, Timp1, Nhp2, Shmt1, Rsad2, Palld, Eif5a,
Cct2, Agpat5, Grwd1, Cmtr1, Cfb, Ptbp1, Lasp1, Fth1, Psat1, Thumpd1, Lilrb4a, Heatr3, Cct7, Timm50, Cdk4, Ino80e, Pdxk, Mt2, Eef1g, Aig1, Cd82, Extl3, Atp5mc1, Aqp9, Akr1b8,
Cxcl16, Il2rg, Pycard, Wfdc17, Lgals3bp, Rpl29, Mmp14, St6galnac4, Nars1, Rps18, Npm1, Manbal, Lpcat2, Slc16a13, Nfkbia, Ctps1, Clcn5, Gar1, Cxcl9, Ran, Cd63, Eif4a1, Mvp, Ldha, Shmt2

Down-regulated or lower (250):
4833420G17Rik, 9930111J21Rik1, Abcg1, Acap3, Accs, Acsf2, Adam22, Adarb1, Adtrp, Afap1, Afdn, Aff4, Agfg2, AIM1, Akap13, Ang4, Ang5, Ang6, Ankmy1, Ankrd23, Anxa11, Appl2, Araf, Arhgap25, Arhgap26,
Arhgef1, Arhgef11, Arhgef4, Arid4b, Atg9a, Atosa, Baz1a, Baz2a, Baz2b, Bcar3, Bcl2l11, Borcs6, Brd8, C2cd5, Calcoco1, Ccdc121rt3, Ccdc171, Ccnl1, Cd2ap, Cdc42ep3, Cebpa, Cep120, Chd2, Chd6, Chkb,
Clec2l, Clk1, Clk4, Cnr2, Crebrf, D2hgdh, Dcaf6, Dcdc5, Dennd2a, Dennd4a, Deptor, Dgke, Dhrs7b, Dlec1, Dmxl2, Dna2, Dnah11, Doc2g, Dock4, Dpep2, Dtx3, Dync2h1, Dyrk1b, Ear-ps10, Ear-ps2,
Ear-ps5, Ear10, Egr2, Engase, Entrep1, Epcam, Esco1, Etfdh, Fam219b, Fbxl3, Fgd4, Fhip2b, Fosl2, Foxj2, Fry, Fut7, Gab2, Gadd45g, Gal, Gm13722, Gm15443, Gm19932, Gm20517, GM20721, Gm37515,
Gm42878, Gmcl1, Gpcpd1, Gpr160, Grap2, Gvin3, Ppox, Hectd3, Herc4, Hic2, Hjurp, Homez, Hook1, Hps5, Hr, Htr2c, Iffo1, Ift122, Il1rl2, Ing3, Insr, Ints6l, Ip6k1, Ipmk, Iqce,
Iqgap2, Irs3, Ivns1abp, Jade2, Kcna3, Kcne3, Kcnip4, Kctd12b, Kdm3a, Kdm5a, Kif18a, Kiz, Klf4, Klf8, Klhl33, Klra2, Kmt2e, Krt79, Lcor, Lgals4, Lipf, Lpin2, Lyst, Map3k1, Marveld2,
Mbd4, Mctp2, Megf9, Mical3, Mkx, Mta3, Mtcl2, Mxd4, Mxi1, Nabp1, Naip5, Naip6, Nav2, Nedd9, Nfia, Parp4, Pced1b, Pcmtd1, Phf20l1, Phkg2, Pitpnm1, Plekhg3, Plk3, Pon3, Ptger2,
Ptms, Pwwp3a, Tns1, Qtgal, Rab19, Rassf3, Rb1cc1, Reps2, Rfx7, Rilp, Rims3, Rin3, Sat1, Scai, Scaper, Sdccag8, Sec14l2, Sema3e, Sema6d, Setd2, Sik2, Sipa1l1, Slc22a17, Slc25a36, Slc4a11,
Slc66a2, Slc67a2, Slc9a7, Smarca2, Smpd2, Snn, Snx14, Snx29, Sp4, Spag9, Specc1, Sptbn5, Stim1, Stk35, Stx17, Syp, Tacc2, Tbc1d23, Tex9, Thra, Tmem140, Tmem216, Trim11, Trim25, Ttbk2,
Tut7, Txnip, Ulk3, Usp28, Vkorc1l1, Vps9d1, Vsig10l, Vstm2a, Xylt1, Zbtb20, Zbtb7b, Zfp26, Zfp292, Zfp36l2, Zfp385a, Zfp395, Zfp512b, Zfp667, Zfp810, Zfp84, Zfp937, Zfp945, Zfyve26, Zmym2, Zscan29

Gene set: Subsets Infected Cryptococcus Neoformans GSE133026 1
Study: GSE133026
